Genes Changed In Hippocampus Of N171-82Q Mice GSE107613
Mus musculus, Enrichr library HDSigDB Mouse 2021

Study: GSE107613
Set type: gene signatures collected for Huntington's disease research
Resource: https://www.hdinhd.org/

Genes (24):
Ucma Neurod6 Lct Bbx Trpc6 Stxbp6 Rxrg Alox12b Shmt2 Rgs13 Grem1 Cpne7 Prnp Dsp Strip2 Tafa1 Htra4 Plk5 Sema3a Cdhr1 Wfs1 Jph1 Nts Scn9a
